# Transcriptome-Wide Identification Defects Xab2 GSE130087 1

Organism: Homo sapiens
Source: Enrichr library RNAseq Automatic GEO Signatures Human
Set type: genes differentially expressed between conditions of a GEO RNA-seq study

Up-regulated or higher (250):
AC010970.2, ADCY6, ADGRB2, AHNAK2, AIF1L, AJUBA, ALPK2, ANKRD28, ANXA3, ANXA8, AP5B1, APBB2, APEX2, APOL2, APPBP2, AQP3, ARAP1, ARHGEF28, ARMC6, ARV1, ASF1B, ATXN10, BIRC3, BIVM, BMP2K,
BOK, BRCA1, BSDC1, C1QTNF6, C4BPB, CALCOCO1, CCDC14, CCDC82, CCN5, CCNE2, CD70, CDC7, CDH5, CDKN1A, CENPK, CLCN7, CLSPN, CLTCL1, CNOT11, COA5, COL4A1, COL4A2, COL4A5, COMMD3, CPA4,
CPSF4, CPT1A, CSPG4, CSRP1, CTDSP1, CTDSPL, CYBC1, DDB2, DDX60, DESI1, DHX32, DMPK, DMXL1, DRAM1, DSN1, DST, DTX3L, DYNC2I2, EFR3A, ELMOD2, EPS8L2, ERCC6, ESRRA, EVL, FAAP100,
FADS1, FADS3, FANCL, FER, FGF2, FLNB, FRMD8, FSTL3, GBA2, GPRIN1, GRAMD2B, GRIPAP1, GSN, GUCD1, HEATR5A, HENMT1, HKDC1, HPS5, HYI, IFT25, INF2, IRF3, IRGQ, JAGN1, KAZALD1,
KIAA0040, KIF13A, KIFC2, KIFC3, KLF10, KLHL23, KNL1, KRT7, LAMA1, LAMB3, LMBRD2, LRP8, LRRC8D, LYPLA2, LYST, MAP3K6, MAP3K8, MAVS, MBD3, MBP, MEGF8, MFSD12, MIEF2, MLLT6, MPHOSPH9,
MPP7, MSH2, MT2A, MYBL1, MYH9, MYO19, MYO1C, MYO1E, MYO9A, MYOF, MYPN, N4BP2, NADK2, NCDN, NCOA5, NDST1, NECAB3, NF2, NFIB, NFKB2, NFKBIE, NHS, NLRX1, NMRAL1, NPTX1,
NR2F6, NRBP2, OGDH, OLR1, P2RY6, PAQR4, PATJ, PC, PDP1, PFKFB2, PI4K2B, PICK1, PIGQ, PISD, PKDCC, PLXNA1, PNPLA8, POLA2, POP1, PPIL2, PPM1F, PPM1H, PPP6R2, PTGES, PTPN1,
PYCR3, RAB30, RAB42, RBL2, RELB, RFX5, RHOBTB3, RHPN1, RNF150, RNF19A, RTL10, SAMD4A, SAPCD2, SARS2, SEMA3C, SFN, SIX5, SLC11A2, SLC1A3, SLC25A29, SLC26A2, SLC35A5, SLC35H1, SLC38A10, SLC39A13,
SLF2, SMAD3, SMARCD2, SNAP25, SQSTM1, ST3GAL4, STARD13, STAT5A, STAT6, STK10, STXBP3, SYNE1, SYNJ2, TCIRG1, THEM6, TIA1, TINAGL1, TINF2, TK2, TMEM165, TMEM250, TMEM263, TMEM43, TMTC4, TNFAIP1,
TNFAIP2, TP53I3, TRABD, TRIM16, TRIM47, TRIM65, TRIOBP, TST, TYSND1, UFL1, UNC13D, UNC50, URM1, USH1C, USP43, VCL, WWC1, XPC, ZBTB47, ZC3H7B, ZDHHC23, ZFYVE27, ZNF512B, ZNF655, ZNF672

Down-regulated or lower (250):
TMC5, NBPF10, OBI1, MRFAP1, ZNF26, THAP12, MDM4, ZBTB6, SURF6, TAS2R64P, ZSCAN29, ZNF639, TRMT44, ZNF317, LDLR, FEM1A, CCNL1, KANSL1, SMNDC1, ZNF616, TIPARP, RP3-468K18.6, PRPF38B, POLR1F, FNBP4,
KMT2E, ZFAND5, WDR43, EBLN2, ATXN2L, PPRC1, B3GNT2, SNRPD1, CTB-134H23.3, ANP32A, ZNF281, RPS9, ZNF212, ELAVL1, ZNF35, POLR1H, KAT6A, ZNF354B, ZNF267, PTCH2, RPIA, TNFRSF10D, PCSK5, G2E3, TET2,
PLEKHB2, BDNF, ARID1A, ZCCHC7, KANSL2, CCT6A3P, PLK1, SRSF2, RABGGTB, PRRC2B, DNAJC2, CHERP, RSBN1, ZNF574, RNF44, SAP18, VCPKMT, PER1, ZNF202, EIF4A2, COIL, RBM48, PUM1, CLK3, TAS2R20,
CREBZF, AKAP8L, PRKD2, MSL2, ZNF408, TULP4, POFUT2, PNO1, NOL8, ZNF484, DDX10, EPC1, ANKRD11, BRD2, RP11-288K12.1, TICRR, TIMM23B, PPP2R2A, DDX23, CREBRF, SF3A2, GNL3, HASPIN, ZNF814, TMEM107,
PAXBP1, IFRD1, UTP25, ATCAY, CCDC59, ZNF614, ITPRIP, ZNF460, AKAP17A, TMEM145, ZSCAN25, ORAI2, TAF7, RLF, RP11-271C24.3, PRKAB1, PELI1, EIF1AD, PRDM1, MORC2, NR1D1, GRPEL1, ZNF14, PTTG1, CCN1,
SON, TOP1, RRN3P1, BOD1, DDIT3, NGDN, TAS2R19, DNAJC25, TXNIP, RSRC2, ZUP1, RND3, PPP1R15A, SF3B4, RGS2, GTF3C4, PRPF3, ZNF830, RNPS1, PHF5A, WDR74, PELO, NOP56, ZNF707, ATP6V1G1,
GANAB, POM121C, PUM2, RGS16, RGPD8, CDR2, ZNF845, PFDN2, KLHL9, LRIG2, SMG1P4, FAM47E, TAF4, SDE2, HSPA13, SETD5, GCC1, POLG, ZNF550, RNF8, ZBTB43, RPL32P3, EXOC8, RBM39, HNRNPH3,
SUZ12P1, TAF1A, HNRNPDL, CCDC124, SPEN, MED26, MKRN3, C9orf78, HJURP, CWC22, ESF1, MSMO1, RBAK, TFAP4, ZNF805, SMN1, TVP23B, CH507-42P11.8, SRRM1, NUAK2, ZNF304, DPF2, GLIPR1, SPRY2, HDIP1,
ARHGDIA, YRDC, TAMM41, CCDC12, DNAJB9, PNN, RBM33, ATF1, SINHCAF, TMEM39A, NOM1, SNAPC1, BRD4, SF3B6, POLR1B, NOAZFP, SLC25A25, HNRNPA1, CCNT2, ZNF8-ERVK3-1, SETD1A, CCT6A2P, SRRM2, ERO1A, SRCAP,
MPHOSPH10, USP36, ZIC5, SPTY2D1, BICD2, AEBP2, CLK1, DUSP2, SMG1, MYC, ZFP36L2, RPS10-NUDT3, KLF5, TAF1D, QTRT2, SMG7, TET3, FOXJ3, SF1, PLD6, CBLL1, PURB, GPATCH3, UHRF2, PIM3

Study: GSE130087
